Pseudomonas aeruginosa_mouse_cultured airway epithelial cells_GDS3040_microbe:51
Mus musculus, Enrichr library Microbe Perturbations from GEO

Study: GDS3040
Set type: genes differentially expressed after infection
Resource: http://www.ncbi.nlm.nih.gov/geo/

Up-regulated or higher (415):
1200015M12Rik 1200016E24RIK 1500015A07Rik 1700023H06Rik Tcim Mab21l4 Borcs6 2410002F23Rik Zfta 2810427A07Rik 3830408D07Rik 3930401B19Rik 4833438C02Rik 4930423D22Rik 5430434G16Rik 5830469G19Rik 5930436O19Rik 6720475J19Rik Depp1 9130221J17Rik 9230104K21Rik 9330112F22Rik 9630009C16 9630010G10Rik 9930031P18Rik
A130040M12Rik A230061C15Rik Acta1 Actg1 Adm Agmat AI314760 AI503316 Amotl2 Anln Anxa1 Anxa7 Apoe Arc Areg Arf2 Arid5a Arid5b Arl5b Arrdc3 Arrdc4 Artn Atf3 Atg9a Atp6v1c2
AU015263 AU041474 AW555355 B130021B11Rik BC001981 BC094435 Bcl2a1d Bex1 Bhlhe40 Birc3 Birc5 Bpifb1 Brd2 Btg1 Btg2 C030046G05 C1qa C1qb C1qc C2cd4b C79946 Calcb Calml3 Casp4 Cbx4
Ccdc120 Ccl2 Ccl20 Ccn1 Ccn2 Ccna2 Ccnb2 Ccng2 Ccnl1 Ccrl2 Cd52 Cd74 Cdc42ep1 Cdc42ep3 Cdc6 Cdca5 Cebpd Cenpq Cenpt Ch25h Chac1 Chka Cirbp Cish Cited2
Ckap2 Clcf1 Cldn10 Cldn23 Cldn4 Clec7a Clic4 Col15a1 Coq10b Cox6b2 Csf1r Csf2 Csf3 Csrnp1 Csrp1 Ctdp1 Ctsc Ctsl Ctss Ctsw Cxcl1 Cxcl10 Cxcl16 Cxcl2 Cybrd1
D030029J20Rik D13Ertd787e D3Ertd162e D7Wsu130e Dcun1d3 Dlc1 Dnajb1 Dnajb4 Dnajb9 Dusp1 Dusp10 Dusp16 Dusp4 Dusp5 Dusp6 Dusp8 E2f7 E430024C06RIK Ect2 Edn1 Edn2 Egr1 Egr2 Egr3 Epha2
Ereg Errfi1 Esco2 Etv3 F2rl1 F3 Fam110a Fam43a Fcer1g Fcgr3 Fem1c Fhl2 Filip1l Fos Fosb Fosl1 Fosl2 Frat2 Frmd4b Frmd6 Fsd1 Gadd45b Gadd45g Gch1 Gdf15
Gem Gjb2 GM10003 Gm15867 Gm19723 GM19773 GM19858 Gm19966 Gm20735 Iqschfp Gm2897 GM3601 Gm8801 Gm9222 Gprc5a Gpx1 Gpx3 Gsto2 Gt(ROSA)26Sor H1f2 H2-Aa H2-Ab1 H2-Eb1 H2-Q2 Hacd4
Hbegf Hcar2 H2ac19 Hmgb2 Hmgcs1 Hnmt Hspa1a Hspa1b Icam1 Icam4 Id3 Ier2 Ier3 Ier5 Iffo2 Ifna9 Ifrd1 Igfbp3 Il20rb Il6 Insig1 Irf1 Irs2 Itpkc Jun
Junb Jund Kcne2 Kctd12 Kif18b Klf10 Klf11 Klf2 Klf4 Klf6 Klf7 Klf9 Klhl2 Krt18 Krt20 Krt23 Krt8 Krt80 Laptm5 Lgals1 Lif Lilrb4a Lmcd1 LOC100504128 LOC100505027
LOC100505088 Lonrf3 Lox Lpar6 Lpl Ly86 Maff Mafk Map2k3 Map2k3os Map3k14 Map3k8 Mat2a Mbip Mcm4 Midn Mir22hg Mirlet7d Mki67 Mmp23 Mob3a Mpeg1 Msl3l2 Mt2 Muc5b
Myc Myd88 Myzap Ncapg2 Ncoa7 Ndel1 Nedd9 Nfe2l2 Nfil3 Nfkbia Nfkbid Nfkbie Nfkbiz Noct Nr1d1 Nr4a1 Nr4a2 Nr4a3 Nuak1 Olfm4 Osgin1 Otud1 Ovol1 Palmd Pard6b
Parp8 Pbk Pde3b Pde4b Per1 Phlda1 Phldb2 Pim1 Pim3 Pkhd1 Plat Plaur Plekhg2 Plk2 Plk3 Plscr1 Pmaip1 Pnisr Pnrc1 Ppbp Ppp1r15a Prdm1 Prrg3 Prrx2 Ptger4
Ptges Ptgs2 Pthlh Ptp4a1 Rab20 Rab5c Rad51 Rbm39 Rcan1 Rela Relb Rgs2 Rhob Rnd3 Rnf19b Rnf39 Rrm2 Rusc2 Samsn1 Sdc4 Serpinb2 Serpine1 Serping1 Sertad1 Sfn
Sgk1 Sgo2a Shcbp1 Skil Slc16a12 Slc25a25 Slc25a33 Slc25a47 Slc25a51 Slc45a3 Slc6a14 Smad6 Smad7 Smim3 Socs3 Spp1 Sprr1a Spry1 Srf Srsf5 Steap4 Stk11ip Stx19 Tatdn2 Tgfb3
Tgfbi Tgif1 Thbs1 Timp3 Tinag Tiparp Tlr2 Tmem88 Tnf Tnfaip2 Tnfaip3 Tnfrsf11b Tnfrsf12a Trex2 Trib1 Trim15 Trim16 Tsc22d1 Tspoap1 Tspyl5 Tuba1c Tuba4a Tubb2a Tubb2b Tuft1
Tyrobp Uap1 Ube2c Utp14b Vasn Vcam1 Vegfa W91776 Wsb1 Zc3h12a Zfand2a Zfand5 Zfp36 Zfp653 Zyx

Down-regulated or lower (185):
0710001D07Rik, 1110019D14Rik, Zfas1, Snhg16, Riox1, 2610005L07Rik, Zfp626, 4921524J17Rik, Zfp747l1, 9930012K11Rik, A130088B03Rik, A430033K04Rik, AA386476, Abcc1, Acot1, Adprs, AI315376, Alkbh4, Ankrd24, AU017263, B230354K17Rik, BC027231, Bpnt1, Cap1, Casp2,
Cbll1, Ccdc117, Ccdc183, Ccdc3, Cfap52, Ckmt1, Clec2d, Clk4, Coil, Ctu1, Cyb5d1, Cybb, Cyp1b1, D030063E12, Mtnap1, Zfp267, Ddx28, Decr2, Dnah5, Dnajb14, Echs1, Edc3, Enpp5, Ephb3, Exoc3l4,
Faf1, Fahd1, Fibcd1, Galnt2, Gdpgp1, Ggt1, Gm11175, Gm3579, Got1, Grik5, Gsta1, Gtf2f1, H3c7, Has1, Hdac11, Hes1, Hmgb1l, Hoxa1, Hpgds, Id1, Inip, Ints12, Itln1, Kctd21, Keap1,
Klhdc7a, Klhl24, Lipt2, LOC100048499, Map3k6, Med20, Mettl18, Tmt1a3, Mis12, Mr1, Mrm2, Mtif3, Mtrf1l, Mylip, Ndufaf5, Neat1, Net1, Nhlrc3, Il4i1b, Ogfod2, Orm1, Osr1, Pars2, Pex12, Phax,
Phf13, Pik3ip1, Ppargc1a, Ppcs, Ppp1r14c, Ppp1r3b, Prmt1, Prss30, Prss50, Psap, Psma4, Pstpip1, Rab18, Rabggtb, Rasl11b, Rassf10, Rassf6, Rbak, Rnf135, Rnf186, Ro60, Rpusd4, Rsl1, Rsrp1, Sectm1b,
Sh3d19, Snhg10, Snhg6, Snord104, Sox21, Stoml1, Sult1b1, Synj2bp, Tent5a, Tha1, Tmco5b, Tmem129, Tor4a, Traf2, Trim39, Tsku, Txnip, U2af1, Vnn3, Zbtb14, Zcchc14, Zcchc3, Zfp119a, Zfp119b, Zfp12,
Zfp157, Zfp322a, Zfp324, Zfp35, Zfp472, Zfp551, Zfp563, Zfp58, Zfp599, Zfp61, Zfp617, Zfp623, Zfp7, Zfp707, Zfp748, Zfp760, Zfp810, Zfp84, Zfp85, Zfp866, Zfp868, Zfp87, Zfp870, Zfp871, Zfp874a,
Zfp937, Zfp955a, Zfp955b, Zfp958, Zfp960, Zkscan4, Zfp647, Zkscan14, Zfp418, Zfp750
